CRCGN012_HEPG2_24H:E06
Homo sapiens, Harmonizome dataset Carcinogenome Chemical Perturbation Carcinogenicity Signatures

iq 0.66 um perturbation at 24 h in HEPG2 (Carcinogenome)

Set type: small molecule perturbation
Association: gene-small molecule perturbation associations by differential expression of gene following small molecule perturbation
Measurement: gene expression by L1000 assay

Increased expression (61):
- HERC6 (HECT and RLD domain containing E3 ubiquitin protein ligase family member 6)
- MAMLD1 (mastermind like domain containing 1)
- SMARCD2 (SWI/SNF related BAF chromatin remodeling complex subunit D2)
- NUDT9 (nudix hydrolase 9)
- EVL (Enah/Vasp-like)
- CAPN1 (calpain 1)
- CSK (C-terminal Src kinase)
- CHMP6 (charged multivesicular body protein 6)
- IDE (insulin degrading enzyme)
- TIAM1 (TIAM Rac1 associated GEF 1)
- NOTCH1 (notch receptor 1)
- ANO1 (anoctamin 1)
- SNAP25 (synaptosome associated protein 25)
- ATP11B (ATPase phospholipid transporting 11B (putative))
- RPL39L (ribosomal protein L39 like)
- PLSCR1 (phospholipid scramblase 1)
- CBR3 (carbonyl reductase 3)
- LOC122526780 (uncharacterized LOC122526780)
- PRKCH (protein kinase C eta)
- RBKS (ribokinase)
- DDX60 (DExD/H-box helicase 60)
- DCUN1D4 (defective in cullin neddylation 1 domain containing 4)
- PNKP (polynucleotide kinase 3'-phosphatase)
- IFI44L (interferon induced protein 44 like)
- HOXA10 (homeobox A10)
- MOK (MOK protein kinase)
- LPAR2 (lysophosphatidic acid receptor 2)
- MX1 (MX dynamin like GTPase 1)
- CYCS (cytochrome c, somatic)
- CPB2 (carboxypeptidase B2)
- MAOB (monoamine oxidase B)
- IFIT1 (interferon induced protein with tetratricopeptide repeats 1)
- TBP (TATA-box binding protein)
- BLM (BLM RecQ like helicase)
- BCL2 (BCL2 apoptosis regulator)
- CCL2 (C-C motif chemokine ligand 2)
- IFI44 (interferon induced protein 44)
- ISG15 (ISG15 ubiquitin like modifier)
- VRK2 (VRK serine/threonine kinase 2)
- CHAF1B (chromatin assembly factor 1 subunit B)
- HLF (HLF transcription factor, PAR bZIP family member)
- ATF7IP2 (activating transcription factor 7 interacting protein 2)
- GPX7 (glutathione peroxidase 7)
- MTM1 (myotubularin 1)
- ORM2 (orosomucoid 2)
- RASL12 (RAS like family 12)
- CLDN10 (claudin 10)
- OAS2 (2'-5'-oligoadenylate synthetase 2)
- RBP1 (retinol binding protein 1)
- ORM1 (orosomucoid 1)
- CHI3L1 (chitinase 3 like 1)
- C1RL (complement C1r subcomponent like)
- TPK1 (thiamin pyrophosphokinase 1)
- TRMT11 (tRNA methyltransferase 11)
- MX2 (MX dynamin like GTPase 2)
- HERC5 (HECT and RLD domain containing E3 ubiquitin protein ligase 5)
- PLCD1 (phospholipase C delta 1)
- IL18R1 (interleukin 18 receptor 1)
- USP18 (ubiquitin specific peptidase 18)
- XAF1 (XIAP associated factor 1)
- ANKRD6 (ankyrin repeat domain 6)

Decreased expression (34):
- IARS2 (isoleucyl-tRNA synthetase 2, mitochondrial)
- CCNB2 (cyclin B2)
- LDHD (lactate dehydrogenase D)
- DHRS7 (dehydrogenase/reductase 7)
- ZNF586 (zinc finger protein 586)
- HERPUD1 (homocysteine inducible ER protein with ubiquitin like domain 1)
- ADI1 (acireductone dioxygenase 1)
- CCNB1 (cyclin B1)
- LYPLA1 (lysophospholipase 1)
- TIMM9 (translocase of inner mitochondrial membrane 9)
- CDKN1B (cyclin dependent kinase inhibitor 1B)
- GDF15 (growth differentiation factor 15)
- CNDP2 (carnosine dipeptidase 2)
- TSPAN4 (tetraspanin 4)
- RAI14 (retinoic acid induced 14)
- YTHDF1 (YTH N6-methyladenosine RNA binding protein F1)
- SCAND1 (SCAN domain containing 1)
- SLC7A5 (solute carrier family 7 member 5)
- ERC2 (ELKS/RAB6-interacting/CAST family member 2)
- WASHC4 (WASH complex subunit 4)
- FIS1 (fission, mitochondrial 1)
- KDM3A (lysine demethylase 3A)
- ARID5B (AT-rich interaction domain 5B)
- LSM14B (LSM family member 14B)
- ABCF3 (ATP binding cassette subfamily F member 3)
- ASPHD1 (aspartate beta-hydroxylase domain containing 1)
- EYA4 (EYA transcriptional coactivator and phosphatase 4)
- SSBP2 (single stranded DNA binding protein 2)
- ITGB1BP1 (integrin subunit beta 1 binding protein 1)
- NVL (nuclear VCP like)
- RGS2 (regulator of G protein signaling 2)
- POMT1 (protein O-mannosyltransferase 1)
- NPHS1 (NPHS1 adhesion molecule, nephrin)
- NLRP4 (NLR family pyrin domain containing 4)
